# Methapyrilene-300 uM in DMSO-Rat-Primary rat hepatocytes-1d

Organism: Rattus norvegicus
Source: Enrichr library DrugMatrix
Set type: genes differentially expressed in rat or human cells and tissues after a compound
Resource: https://ntp.niehs.nih.gov/drugmatrix/

Up-regulated or higher (236):
A2m Abcc2 Abcf1 Abcf2 Abhd2 Abi1 Acsl4 Acy1 Adm Adprs Akr1b15 Ankrd13c Anxa5 Ap1ar Ap2m1 Araf Arhgap21 Arih1 Arl5a Arl8b Atf3 Atg101 Atp6ap2 Atp6v0b Atp6v1a
Atp6v1c1 Bag1 Bag3 Brd2 Bri3 Btbd10 Btg2 Bzw1 Canx Casp7 Ccdc86 Ccng1 Cd63 Cdkn1a Cdv3l1 Chchd4 Chka Chmp5 Chordc1 Cisd1 Cks2 Clta Cnot10 Cnppd1 Cox5a
Creg1 Ctsl Cxcl1 Ddx27 Dennd5a Dgat2 Dnajb6 Dnajb9 Dnajc3 Dnase2b Dnttip2 Dohh Dot1l Dusp5 Eef1b2 Eif2s1 Eif2s2 Eif3g Eif4ebp1 Eif5 Etf1 Fam32a Fbxo7 Fkbp1a Fmnl3
Fmo5 Fosl1 Gadd45a Get4 Glrx3 Golga7 Gpnmb Grn Gspt1 Gstp1 Hadhb Hbp1 Hip1r Hmox1 Hnrnpf Hspa5 Hspa8 Hspb8 Ifrd1 Isg20l1 Kansl2 Kcna2 Klc1 Klf4 Klf6
Kmt2b Lamtor1 Lamtor3 Lcn2 Ldha Lgals3 Litaf Lyar Lypla1 Maml3 Map2k1 Mgat4b Mgmt Minpp1 Mrps18b Mrto4 Msmo1 Ndrg1 Ngdn Nop53 Nop58 Npc2 Nploc4 Ntmt1 Nup153
Nupr1 Odc1 Oser1 Osgin1 Ostf1 Pals1 Pcna Pdcd2 Pdgfa Pdrg1 Pelo Pfdn2 Pgam1 Pgk1 Pgs1 Phb2 Phlda3 Pitpnb Plekhb2 Plk2 Plrg1 Pnpla2 Polr1h Ppif Ppp1r15a
Ppp2cb Prelid1 Prps1 Psma5 Psmb3 Psmb7 Psmd4 Psmd5 Pts Pttg1ip Pvr Rab11a Rab11fip5 Rab21 Rab5if Rab6a Ran Rbbp6 RGD1565157 Rheb Rhoa Rnf10 Rnf185 Rnh1 Rnps1
Rpl10 Rpl12 Rpl29 Rpl32 Rps15 Rps17 Rps3a Rps5 Rps7-ps20 Sars1 Sdcbp Sec22b Secisbp2l Serp1 Serpina3c Serpina3m Sertad2 Skap2 Slc19a2 Slc2a1 Slc35f5 Slc38a2 Slc3a2 Smad5 Sms
Snrpb Snx2 Srxn1 Stk10 Taldo1 Tatdn2 Tceal9 Tcp1 Tecpr1 Tgoln2 Timcc Timm13 Tmed10 Tnfrsf12a Tollip Trnt1 Txnl4b Ube2b Ube2f Ube2z Ubqln1 Ugdh Uso1 Vdac2 Vdac3
Wbp2 Wdr12 Yae1 Ybx1 Ybx3 Zc3h15-ps3 Zfp219 Zfp330 Zfp36l2 Zfp598 Zwint

Down-regulated or lower (364):
Abcb11, Abcb6, Acaa1b, Acaa2, Acad8, Acadl, Acads, Acadvl, Acta1, Adi1, Adora3, Adtrp, Agrn, Aifm1, Ak3, Akr1c14, Akr1d1, Akr7a3, Alad, Alb, Aldh3a2, Alg5, Apoa1, Apoa2, Apoc1,
Apoe, Arhgap8, Arl2bp, Arl6, Armc10, Asgr1, Atp5f1a, Atp5f1c, Atp5f1d, Atp5mc2, Atp5mc3, Atp5pb, Atp5po, Baat, Bcap31, Bcas2, Bckdhb, Bex3, Bkgd, Bola1, Bsg, Btbd2, Btf3, C13h1orf115, C18h18orf32,
C2, C4bpa, C4bpb, C9, Ca3, Calm2, Calm3, Cav1, Cavin3, Cbr4, Ccdc47, Ccl2, Cd14, Cd1d1, Cd276, Cd302, Cdc42, Cdc50a, Cdh1, Cdh17, Cdo1, Cebpd, Cfi, Churc1, Cideb,
Cnn3, Cnp, Col18a1, Copb2, Cops6, Cops9, Copz1, Cp, Cpb2, Cpn1, Cpne3, Crb3, Creld2, Crym, Csrp1, Ctnnal1, Ctsc, Cxcl11, Cxcl16, Cxxc5, Cyb5a, Cycs, Cyp1a2, Cyp2c22, Cyp2c6,
Ddx42, Ddx6, Decr1, Depp1, Dhrs1, Dnpep, Dpagt1, Dpp4, Dram2, Dstn, Dusp3, Dynll1, Ebpl, Echdc2, Eci3, Enpp3, Epcam, Ephx1, Esd, F10, F5, Fabp7, Fbxw5, Fcgrt, Fkbp11,
Flna, Fth1, Fundc1, Gamt, Gbe1, Gc, Glul, Glyatl2, Gpm6a, Gpx2, Gsta2, Gstm1, Gsta3, Gstt3, Gusb, Gypc, Hadh, Hao2, Havcr1, Hcfc1r1, Hikeshi, Hmg20b, Hmgn1, Hmgn3, Hnrnpk, Hnrnpm,
Hp, Hprt1, Hrg, Hsbp1, Hsd17b6, HSD3B, Hspe1, Iftap, Ilk, Irf7, Itih3, Itm2c, Khk, Pnp, Lage3, Lamtor2, Lcat, Ldhal1, Ldhd, Lhpp, LOC100910973, LOC120101643, LOC685548, Lrpap1, Lsr,
Lurap1l, Lypla2, Lyplal1, Mal2, Manba, Maob, Marcksl1, Mcee, Mfge8, Mgat1, Mgst1, Mif, Mpc1, Mpnd, Mrfap1, Mrpl16, Mrpl17, Mrps16, Mrps33, Mrps35, Msrb1, Mtarc2, Mtmr11, Mxd4, Myadm,
Myh9, Nap1l4, Naxe, Ndufa3, Ndufa5, Ndufaf8, Ndufb5, Ndufb8, Nedd4, Nedd8, Nfe2l2, Nipsnap1, Nipsnap3a, Nme3, Nnt, Nrep, Nudt21, Oas1k, Pabir1, Pah, Palm2akap2, Pawr, Pcbp1, Pccb, Pdia3,
Pdia5, Pdlim1, Pecr, Perp, Pgap6, Pigr, Pkdcc, Plbd2, Plcg1, Plpp2, Pnrc1, Pon1, Pon2, Popdc2, Prdx1, Prdx2, Prdx4, Prkd3, Proc, Psma4, Psma6, Psmb10, Psmb9, Psme1, Psme2,
Ptgr1, Pyroxd2, Rab29, Rab38, Rack1, Rarres2, Rbbp7, Rbis, Rbp1, Reep6, RGD1564906, Rhoc, Rnase4, Rnf128, Rnf130, Rnf5, Rnls, Rpl39, Rpl6, Rps11, Rps19, Rps20, Rps6, Rras, Rrp7a,
S100a16, Sdhb, Sec11a, Selenbp1, Selenof, Selenoh, Selenop, Selenow, Serpina10, Serpinb9, Sft2d2, Sh3bgr, Shfl, Slc22a18, Slc25a3, Slc39a4, Slc40a1, Slc4a4, Smim14, Smpd1, Snrpel1, Snw1, Snx5, Sod1, Sod2,
Sorbs2, Sox4, Spp2, Sptbn1, Srd5a1, St3gal6, Stap2, Stard10, Stmn1, Stmp1, Sub1, Suclg1, Sult1a1, Swi5, Tagln, Tagln2, Tars1, Tbca, Tcea3, Tceal8, Tes, Tgm2, Tm4sf4, Tmed9, Tmem147,
Tmem14c, Tmem176a, Tmem205, Tmem223, Tmem256, Tmem50a, Tpt1, Tram1, Trap1, Trim28, Tsen34, Tspan3, Tst, Ttyh3, Tubb4b, Tubb5, Ube2l6, Ube2r2, Ubl3, Ugp2, UGT1A6, Ugt2b15, Upb1, Uqcrc2, Urah,
Urod, Use1, Usp5, Vegfa, Vkorc1, Vmp1, Vps9d1, Vtn, Wdr1, Wdr83os, Wfdc2, Yipf1, Zfp36l1
